cefoperazone-6323
Homo sapiens, Harmonizome dataset CMAP Signatures of Differentially Expressed Genes for Small Molecules

Set type: small molecule perturbation
Association: gene-small molecule associations by differential expression of gene following small molecule perturbation
Measurement: gene expression by microarray

Increased expression (99):
SENP5 PRSS16 ERN2 ERMAP TNS1 AXIN1 SS18 RAB3IL1 PARP3 CALD1 WNT10B ICOSLG NT5M TPR GTF2I RPH3AL SAYSD1 SLC29A2 NOCT ZNF227 SIRT5 RPP25 SUGP1 PEX26 TEDC2
PFKFB2 IL33R NDUFA2 GATA2 SH3BP2 TK2 TRIM14 KLF4 RECK SPTBN1 ATG10 SSH3 PAPPA2 NTSR1 PPFIA3 ALDH6A1 RELB SCN11A YOD1 ENG ASIC1 TNFRSF25 TACR1 SYNJ2 MAPK11
TMEM63A OXLD1 TMEM53 ABCA7 TSFM SHMT1 PTPRF CCDC88A ACP3 HNMT RANGAP1 SNCA MADCAM1 HOXC11 LINC00312 DNAL4 WDR4 IFFO1 SCN8A IL11 ST6GALNAC4 HTR1F PRELID3A TRIM25 ALDOB
BCL11B SLC39A9 EFNA3 GNL3LP1 ACVR1B ZFP36L1 CCNP SIPA1L3 SLC16A7 CTSF TRAFD1 EML3 PTGER1 PGPEP1 BAIAP2 IRAK4 HOXB7 ABCB6 FLOT1 CAPN5 CA11 BTC DHRS9 CCDC6

Decreased expression (98):
- ABTB2 (ankyrin repeat and BTB domain containing 2)
- ADAP2 (ArfGAP with dual PH domains 2)
- ADGRG2 (adhesion G protein-coupled receptor G2)
- ALKBH4 (alkB homolog 4, lysine demethylase)
- AMBRA1 (autophagy and beclin 1 regulator 1)
- ANKFY1 (ankyrin repeat and FYVE domain containing 1)
- ANKH (ANKH inorganic pyrophosphate transport regulator)
- ANKRD27 (ankyrin repeat domain 27)
- ANXA2P1 (annexin A2 pseudogene 1)
- ARL15 (ARF like GTPase 15)
- BATF3 (basic leucine zipper ATF-like transcription factor 3)
- BCAS4 (breast carcinoma amplified sequence 4)
- BDNF (brain derived neurotrophic factor)
- BFSP1 (beaded filament structural protein 1)
- BNC1 (basonuclin zinc finger protein 1)
- BPNT2 (3'(2'), 5'-bisphosphate nucleotidase 2)
- C1QTNF1 (C1q and TNF related 1)
- CDADC1 (cytidine and dCMP deaminase domain containing 1)
- CDKL3 (cyclin dependent kinase like 3)
- CNKSR1 (connector enhancer of kinase suppressor of Ras 1)
- CNNM4 (cyclin and CBS domain divalent metal cation transport mediator 4)
- CRYBA2 (crystallin beta A2)
- CTDP1 (CTD phosphatase 1)
- CXCL3 (C-X-C motif chemokine ligand 3)
- CYP27A1 (cytochrome P450 family 27 subfamily A member 1)
- DENND4A (DENN domain containing 4A)
- DNMT3B (DNA methyltransferase 3 beta)
- DYSF (dysferlin)
- E4F1 (E4F transcription factor 1)
- EAF2 (ELL associated factor 2)
- ELOVL4 (ELOVL fatty acid elongase 4)
- ELP6 (elongator acetyltransferase complex subunit 6)
- ENTPD3 (ectonucleoside triphosphate diphosphohydrolase 3)
- FSD1 (fibronectin type III and SPRY domain containing 1)
- FURIN (furin, paired basic amino acid cleaving enzyme)
- FUZ (fuzzy planar cell polarity protein)
- GJC1 (gap junction protein gamma 1)
- GMEB1 (glucocorticoid modulatory element binding protein 1)
- GNA13 (G protein subunit alpha 13)
- GNG7 (G protein subunit gamma 7)
- GUCY1B2 (guanylate cyclase 1 soluble subunit beta 2 (pseudogene))
- H2BC11 (H2B clustered histone 11)
- HOXA2 (homeobox A2)
- IQSEC2 (IQ motif and Sec7 domain ArfGEF 2)
- JCAD (junctional cadherin 5 associated)
- KIAA0894
- LDAF1 (lipid droplet assembly factor 1)
- LINS1 (lines homolog 1)
- MAPK12 (mitogen-activated protein kinase 12)
- MMP2 (matrix metallopeptidase 2)
- MRPL44 (mitochondrial ribosomal protein L44)
- MRPS18C (mitochondrial ribosomal protein S18C)
- NLGN1 (neuroligin 1)
- NLRX1 (NLR family member X1)
- ODAD2 (outer dynein arm docking complex subunit 2)
- ORAI3 (ORAI calcium release-activated calcium modulator 3)
- OSBP2 (oxysterol binding protein 2)
- PACS1 (phosphofurin acidic cluster sorting protein 1)
- PHC1 (polyhomeotic homolog 1)
- PIGZ (phosphatidylinositol glycan anchor biosynthesis class Z (Gwada blood group))
- PLEKHA6 (pleckstrin homology domain containing A6)
- POLR1HASP (POLR1H antisense, pseudogene)
- POM121 (POM121 transmembrane nucleoporin)
- PRKACG (protein kinase cAMP-activated catalytic subunit gamma)
- PRR7 (proline rich 7, synaptic)
- PTCD2 (pentatricopeptide repeat domain 2)
- RAC3 (Rac family small GTPase 3)
- RASA2 (RAS p21 protein activator 2)
- RASSF8 (Ras association domain family member 8)
- RHBDF2 (rhomboid 5 homolog 2)
- RIGI (RNA sensor RIG-I)
- RNF126P1 (ring finger protein 126 pseudogene 1)
- SAA4 (serum amyloid A4, constitutive)
- SCG2 (secretogranin II)
- SCN1B (sodium voltage-gated channel beta subunit 1)
- SDF2 (stromal cell derived factor 2)
- SECTM1 (secreted and transmembrane 1)
- SIRT6 (sirtuin 6)
- SLC9A1 (solute carrier family 9 member A1)
- ST6GALNAC2 (ST6 N-acetylgalactosaminide alpha-2,6-sialyltransferase 2)
- STIM1 (stromal interaction molecule 1)
- SYNE3 (spectrin repeat containing nuclear envelope family member 3)
- TAGLN3 (transgelin 3)
- TRAPPC14 (trafficking protein particle complex subunit 14)
- TRAPPC6A (trafficking protein particle complex subunit 6A)
- TRPM4 (transient receptor potential cation channel subfamily M member 4)
- UBQLN4 (ubiquilin 4)
- USP20 (ubiquitin specific peptidase 20)
- XAB2 (XPA binding protein 2)
- ZFHX3 (zinc finger homeobox 3)
- ZNF253 (zinc finger protein 253)
- ZNF350 (zinc finger protein 350)
- ZNF442 (zinc finger protein 442)
- ZNF528 (zinc finger protein 528)
- ZNF529 (zinc finger protein 529)
- ZNF552 (zinc finger protein 552)
- ZNF639 (zinc finger protein 639)
- ZNF747 (zinc finger protein 747)
